CRCGN015_MCF10A.WT.HP_24H:A16
Homo sapiens, Harmonizome dataset Carcinogenome Chemical Perturbation Carcinogenicity Signatures

shahrm perturbation at 24 h in MCF10A.WT.HP (Carcinogenome)

Set type: small molecule perturbation
Association: gene-small molecule perturbation associations by differential expression of gene following small molecule perturbation
Measurement: gene expression by L1000 assay

Increased expression (41):
PPP1R13B, ADO, EGR1, SLC27A3, SNAP25, USP6NL, EDEM1, PNKP, IGHMBP2, ITFG1, RRS1, SLC2A10, NLRP4, KLHL21, ZMIZ1, MLLT11, SNCA, SQOR, CAPRIN2, MARK3, MMP1, ENTPD6, TMEM50A, CARS1, ST6GALNAC2,
ITGB5, PDXDC1, PDIA5, SERPINE1, AARS1, RDH14, INPP1, DUSP6, MMS19, HMGA2, PHKA1, GLRX, PSAT1, ABCB6, PYCR1, LARP6

Decreased expression (66):
- MSMO1 (methylsterol monooxygenase 1)
- ALDOC (aldolase, fructose-bisphosphate C)
- ADRB2 (adrenoceptor beta 2)
- YME1L1 (YME1 like 1 ATPase)
- MTERF3 (mitochondrial transcription termination factor 3)
- ATF5 (activating transcription factor 5)
- PDSS1 (decaprenyl diphosphate synthase subunit 1)
- S100A8 (S100 calcium binding protein A8)
- SH3D19 (SH3 domain containing 19)
- ITGAE (integrin subunit alpha E)
- PRR15L (proline rich 15 like)
- IDI1 (isopentenyl-diphosphate delta isomerase 1)
- HEATR1 (HEAT repeat containing 1)
- TXNDC9 (thioredoxin domain containing 9)
- CD81 (CD81 molecule)
- NSDHL (NAD(P) dependent 3-beta-hydroxysteroid dehydrogenase NSDHL)
- ABI1 (abl interactor 1)
- HMGCS1 (3-hydroxy-3-methylglutaryl-CoA synthase 1)
- DNTTIP2 (deoxynucleotidyltransferase terminal interacting protein 2)
- BNIP3L (BCL2 interacting protein 3 like)
- SCARB1 (scavenger receptor class B member 1)
- SOAT2 (sterol O-acyltransferase 2)
- SLC2A6 (solute carrier family 2 member 6)
- ORC4 (origin recognition complex subunit 4)
- CBR1 (carbonyl reductase 1)
- TMEM14A (transmembrane protein 14A)
- HEMK2 (HemK methyltransferase 2, ETF1 glutamine and histone H4 lysine)
- PRPF18 (pre-mRNA processing factor 18)
- COPS4 (COP9 signalosome subunit 4)
- DPM1 (dolichyl-phosphate mannosyltransferase subunit 1, catalytic)
- BPIFA1 (BPI fold containing family A member 1)
- CIAO2B (cytosolic iron-sulfur assembly component 2B)
- HSPA14 (heat shock protein family A (Hsp70) member 14)
- SC5D (sterol-C5-desaturase)
- MAPKAPK3 (MAPK activated protein kinase 3)
- CIAPIN1 (cytokine induced apoptosis inhibitor 1)
- ZNF669 (zinc finger protein 669)
- HSD17B10 (hydroxysteroid 17-beta dehydrogenase 10)
- SCGB1D1 (secretoglobin family 1D member 1)
- C3AR1 (complement C3a receptor 1)
- NLRP2B (NLR family pyrin domain containing 2B)
- LMBR1 (limb development membrane protein 1)
- UBL5 (ubiquitin like 5)
- BPHL (biphenyl hydrolase like)
- TOMM22 (translocase of outer mitochondrial membrane 22)
- EAPP (E2F associated phosphoprotein)
- TRAPPC2L (trafficking protein particle complex subunit 2L)
- SMPDL3A (sphingomyelin phosphodiesterase acid like 3A)
- STAC (SH3 and cysteine rich domain)
- MS4A4A (membrane spanning 4-domains A4A)
- MRPL49 (mitochondrial ribosomal protein L49)
- SNX6 (sorting nexin 6)
- GTF2A2 (general transcription factor IIA subunit 2)
- XPNPEP3 (X-prolyl aminopeptidase 3)
- GADD45B (growth arrest and DNA damage inducible beta)
- HACD3 (3-hydroxyacyl-CoA dehydratase 3)
- PNPO (pyridoxamine 5'-phosphate oxidase)
- JPT2 (Jupiter microtubule associated homolog 2)
- MTPAP (mitochondrial poly(A) polymerase)
- RNASE7 (ribonuclease A family member 7)
- KITLG (KIT ligand)
- KRT34 (keratin 34)
- TREM1 (triggering receptor expressed on myeloid cells 1)
- C1QA (complement C1q A chain)
- VAMP8 (vesicle associated membrane protein 8)
- MARCO (macrophage receptor with collagenous structure)
